Organism: Homo sapiens
Source: Harmonizome dataset LINCS L1000 CMAP Chemical Perturbation Consensus Signatures
Set type: small molecule perturbation
Association: gene-small molecule associations by differential expression of gene following small molecule perturbation
Measurement: gene expression by L1000 assay

Increased expression (2):
BBIP1 PAN2

Decreased expression (2):
- UBQLN2 (ubiquilin 2)
- DNAJA3 (DnaJ heat shock protein family (Hsp40) member A3)

Gene list: guaiacol
